Organism: Homo sapiens
Source: Enrichr library RNAseq Automatic GEO Signatures Human
Set type: genes differentially expressed between conditions of a GEO RNA-seq study

Up-regulated or higher (250):
ABI3BP ABL2 AC096949.1 ACAT1 ADAM23 ADGRE5 ADIRF ADORA2B ADRA1D AFF3 AK4 AK5 AKAP12 ALDH1A3 ALDH5A1 ANK3 ANKRD30B ANKRD6 ANXA2 ANXA2P2 AP1S3 APLP2 ARHGAP17 ARHGAP23 ARHGAP35
ARHGEF2 ARSJ ASB5 ATP10D ATP2B4 ATP8B1 B3GALT2 BCL10 BST1 C11orf87 CALD1 CAPN2 CAV1 CAV2 CCDC150P1 CCDC190 CCDC80 CCDC81 CCDC92 CCNYL1 CDC42 CDC42EP3 CDH13 CDH6 CFL2
CHRM3 CITED2 CMKLR2 CNTNAP3B COL5A3 COPS7A CPEB2 CPED1 CXXC5 DAG1 DAPK1 DBNDD2 DDAH1 DENND10 DEPTOR DOK5 DSP DUSP14 DYSF EBF2 EGF EHD1 EHD2 ELFN1 ERCC6
ERICH5 ESYT1 EXOC6 FADS3 FHL1 FNBP1 FRMD4B FRRS1L FST GDF5 GDF6 GLS GMNC GOT1 GTF2H5 GYG1 HIVEP1 HSPB6 IL17D INA ITGA8 JAG1 KCND3 KCNMA1 KCNQ5
KCTD16 KCTD20 KIAA1671 KIRREL3 KLF2 KMT5A KRT14 LAMC1 LASP1 LATS2 LDLRAP1 LETM2 LIMD1 LMNA LRFN5 LRRC2 LRRC75A LRRC8D MAP3K7CL MAP7D2 MARCHF4 MBNL1 MCU MEOX2 MGAM
MGARP MOCOS MSRB1 MSRB3 MTCL2 MTMR12 MYADM MYL12B MYO1C MYOF MYOZ2 NCKAP5 NEK10 NFASC NGF NHERF1 NIPAL3 NLRP10 NMT2 NOCT NQO1 NRN1 NRXN3 NT5C2 NTN4
OSR1 PABPC1 PACSIN3 PADI2 PALLD PCGF5 PDE1C PDE5A PDLIM1 PDLIM2 PEA15 PEAR1 PEG10 PER3 PGRMC2 PKD2 PKP1 PKP4 PLCB4 PLEKHG4 PLPPR4 POP4 PRKAG2 PRR16 PRSS12
PRSS23 PTPN14 PTPRQ PTX3 QTMAN RAB39B RAB3GAP1 RABGEF1 RAD23B RAP1GDS1 RAVER2 RBM3 RCAN2 RDH5 RGMB RHOA RIMS1 RNF141 RNH1 ROR1 RP11-301G23.1 RP11-644F5.10 RP2 RRAS2 RTL5
RTL9 S100A10 SBSN SCN9A SGMS2 SHROOM3 SLC12A6 SLC14A1 SLC16A14 SLC4A7 SMAD3 SPCS3 SPTBN1 STAM STING1 STPG1 STX12 SYNC SYNPO2 TACC2 TALDO1 TENT5B THSD1 THSD4 TIAM1
TINAGL1 TMEM178B TMEM47 TMOD2 TOX TPRG1L TRABD2A TRAK1 TRAM2 TRIOBP TRPC4 TTLL7 TULP3 TXN TXNRD1 UBASH3B UCHL1 UGDH USP53 VANGL1 WDFY1 WDR1 XPO6 YWHAH ZDHHC7

Down-regulated or lower (250):
ABCC5, ABCC9, ABHD2, AC110615.1, ADAMTS4, ADRA2A, AK6, AKAP19, ANGPTL2, ANTXR1, ARHGAP32, ARL5B, ATRX, B3GALT5, BDH2, BMP2, BMP6, BP-21264C1.1, BRWD1, C18orf32, C1GALT1C1, C1QTNF1, CACHD1, CAMK2N1, CASK,
CCN6, CD164, CDK14, CDK5RAP3, CEBPD, CFAP44, CFH, CH507-42P11.8, CHMP1B, CHN1, CLDN12, CLEC2B, CNBP, CNIH3, CNTNAP4, COL10A1, COL12A1, COL16A1, COL24A1, COL3A1, COL7A1, COL8A1, CSGALNACT2, CTHRC1, CYP24A1,
CYP27A1, DAPK2, DCHS1, DCN, DMRTA1, DNAJB9, DOK6, DRAXIN, EDEM1, EDEM3, EDNRA, EFR3B, EGR1, EHD3, EIF2AK3, EMP2, ENTPD3, EPB41L3, EPHA3, EPHA4, ETNK1, FBXO32, FKBP7, FMNL2, FNBP1L,
FNDC3A, FOS, FZD1, GABARAPL1, GAN, GJA1, GLCCI1, GNG11, GOLGA8B, GOLIM4, GPAM, GPR180, GPRC5B, GRIA3, GTF2E1, H1-0, HAS1, HDAC4, HERC2P2, HMGN3, HS3ST3B1, HSD3B2, ID2, IFI44L, IFNGR1,
IGF1, IL13RA1, IL1R1, INTS6L, IRS1, IVNS1ABP, JUNB, KANK4, KCNJ8, KDM7A, KLF9, KLHL28, L3MBTL3, LCORL, LIMK2, LMBR1, LPCAT1, LRRC15, LRRC17, LTBP1, LUM, MAFB, MCAM, MCTP2, METTL25B,
MLXIP, MMD, MPZL1, MRC2, MSI2, MXRA5, N4BP1, NBL1, NDRG4, NDUFA5, NFKBIZ, NHSL1, NKD1, NOX4, NR4A1, NR4A2, NRP2, P4HA3, PCMTD1, PCSK1, PDE7B, PDGFRL, PDK3, PELI2, PEX5L,
PGM2L1, PHC2, PHF8, PHTF2, PID1, PIK3R3, PITPNC1, PKIB, PLA2G4A, PLSCR1, PLXDC2, PMAIP1, PMEPA1, POSTN, PPARGC1A, PPIC, PPP1CB, PRICKLE2, PRKAR1A, PRR5L, PRRX1, PTGES, PTPRU, RAB27B, RAPGEF4,
RAPGEF5, RASD1, RBM6, RBMS1, RERG, RGS2, RIN2, RIPOR2, RIPOR3, RMND5A, RNF144A, RUNX2, SAMD9, SAT1, SEC31B, SERINC2, SFRP1, SGIP1, SH3PXD2A, SH3PXD2B, SHC3, SIK2, SIX4, SLC11A2, SLC19A2,
SLC22A23, SLC25A18, SLC2A10, SLC35D1, SLC35F2, SLC5A3, SLC5A6, SMAD7, SNCAIP, SOX5, SPECC1, SPRED1, SRP9, SRPX2, SSBP3, ST3GAL5, ST6GAL2, ST8SIA4, SYT14, SYTL4, TBL1X, TBX3, TCEAL9, TCF12, THSD7A,
TLE1, TLL1, TLR2, TMEM123, TMEM132B, TMEM164, TMTC2, TNC, TNFRSF21, TNFSF11, TOX2, TRPS1, TSKU, TTC14, TTC39C, UBE2E1, UPF3B, VSNL1, WIPI1, YIPF6, ZMYM2, ZNF22, ZNF24, ZNF503, ZNF711

Set: Identifying Deer Antler Mineralization GSE89796 1
Study: GSE89796
